# CPC020 PC3 24H-BRD-K06666320-10.0

Organism: Homo sapiens
Source: Enrichr library LINCS L1000 Chem Pert
Set type: genes differentially expressed after treatment with a drug or compound
Resource: https://clue.io/

Up-regulated or higher (171):
NPEPL1, PYY, PGRMC1, OPTN, NPR3, OXA1L, PROM1, HTR3A, PNP, LOX, TCP10L3, ZC3H7B, ARHGAP35, ITGB3, H2BC4, EDA2R, TM4SF1, C1orf116, MEIS3P1, F3, NPM1, NPAS1, AK2, MAP3K3, L1CAM,
TNFAIP8, PMPCA, P4HA2, CYP2W1, UBAP2L, AMELY, DPT, DICER1, APOA1, MRPL24, TBC1D1, BCL7C, LAIR2, NR2F6, PTPRC, ITGB5, GGCX, HUS1, NEU2, PMS2P1, KERA, PGGT1B, WSB2, LY75, APOOL,
SERPINA6, TM9SF1, DNAJC24, MAP2K2, IFNGR1, P4HTM, NPR2, PIP4K2A, ARID1A, GABRB3, TDRD3, PIP, KLHL22, ATP2B1, ODR4, IL12A, TNPO2, CYP2E1, NBR1, SYNE2, PTMA, EN1, TMEM63A, WNT7A, IGFBP1,
ATP5MJ, TMEM70, FAIM, CCND2, CMAS, ARHGAP28, NR2E3, ACACA, RTN3, PVALB, ATXN10, INKA2, NPM3, LMX1B, ADH5, MAP4K5, MT1G, EI24, RPA1, AP3B1, GNAI3, ARSD, CALU, BMP2, SUGP2,
DIPK2B, COCH, CACNA1G, IFNW1, GSAP, PNLIPRP2, PVR, PRDM5, REEP4, RARB, WDR59, ST3GAL6, HNRNPA3, OCEL1, PLCE1, NR3C2, TCF3, EPS15, ABI3BP, ADCY2, NRP1, GPC4, ITGB6, KCND3, QKI,
MTMR7, JUN, RAD50, FAM234B, ATP5F1D, EDEM3, ARHGAP33, RREB1, NPAS2, MIS18A, LCK, GRB7, DGKE, NR3C1, ITCH, CDC45, ACKR4, PKLR, NCR3, PRC1, BRD3OS, AP2S1, ZWILCH, DCAF11, PPP1R9A,
HUNK, LOXL2, PIGF, KLHL20, KCNS3, ENPP1, CYP51A1, LAPTM5, ALDH3A2, TRIM13, NOX4, POU3F2, SHC1, LMF2, IRF5, TMPRSS3, CBLB, DDB1, H1-10, KLK13, VHL

Down-regulated or lower (199):
BCAT1 ARL3 CAPNS1 DHX29 C2CD2 GFER ALMS1 DEGS1 FHL1 NIPSNAP1 FIS1 BABAM2 JMJD6 DAG1 DNAH3 ADD3 LSR GLI2 AMPD3 DBN1 ANKRD12 ARL1 FBXW4P1 PAFAH1B3 DENR
GTF2A1 HROB AICDA PRR7 CES3 IFT122 GYPA CD86 CRK AGGF1 GPX7 AKR1C1 EED LINC00574 DUSP3 ARPP19 C22orf31 ADM ATF6 SQOR OXSM CDC14B EML3 NGRN CD63
CDKL5 ADGRE3 TSPAN3 YJU2 METRN BAD ALPG ADAMTS2 GUCY1A2 CENPE TRIB1 OXCT1 SUPV3L1 IFNA2 GOLGA7 AURKA CHMP6 UTP25 SPAG7 ANKHD1 AP5S1 ATP6V1D HESX1 ZC2HC1C CXCL3
DHRS2 SYPL1 BLOC1S1 FOLH1 IQGAP1 BLNK CYP2D6 SH3BP5 GNL3LP1 MYL9 EMC8 TPI1 EIF4E2 PLS1 LYRM1 CRYZL1 RPL39L EPHB1 DAXX CDC14A RAB21 AQP1 CD6 CHST3 DDOST
ARIH2 CDV3 CACYBP BACH1 ARF4 ADGRL4 CHD9 ATXN7L1 EMP1 CDK14 GIT2 GAP43 GRN ARMC8 CNOT4 EDRF1 GABRG2 COPB2 ARHGAP1 OTUB1 CHIC2 CA12 ADGRB3 ALAD FOXG1
PSMD2 DCAKD BBS4 PLEKHM1 GPR161 CETP EIF2B3 CACNB1 FBXL6 SATB1 DNM3 CBR3 COX5A CYLD FGF18 BCAT2 FOXK2 BECN1 MTERF3 CPNE6 EGFR CXCL12 GPR25 FERMT2 CD84
EIF4G1 DSCC1 DNAJC4 ARFIP2 ACTR5 IARS2 FBP2 EVA1B IER3IP1 CDC123 GNAS BAIAP2 ACTB FAM222B DDX5 EVX1 ADAMTS9 RTL10 CAPRIN1 STAP2 CRISP3 NRAS CCT8L2 ELF5 OARD1
CADM4 ADCY1 ARHGEF40 H2BC5 COASY GGTLC2 DNAJC1 CENPM ACTN4 CDH18 ACSBG1 LAGE3 GNPDA1 ATP9A COL5A1 STAT5B CA5A CCZ1 FBXO11 LRP10 ANKLE2 EPRS1 AAK1 ARHGAP25
